# (-)-MK-801

Organism: Homo sapiens
Source: DSigDB
Evidence: expression signature from Connectivity Map microarrays

Down in MCF7 cells (1):
APP

Up in MCF7 cells (3):
PIP5K1A, RAD23B, RCC1
